Organism: Homo sapiens
Source: Enrichr library LINCS L1000 Chem Pert Consensus Sigs
Set type: genes differentially expressed after treatment with a drug or compound
Resource: https://maayanlab.cloud/sigcom-lincs/#/Download

Up-regulated or higher (245):
ABCA1, ACADM, ACLY, ADAM10, ADARB1, ADGRG6, ADGRL2, ADRB2, AK1, AKAP1, AKAP8, AKAP9, AMACR, ANKRD12, ANXA9, AP1S2, APPL2, AQP3, ARID5B, ASRGL1, ATM, AUTS2, AZGP1, BACH2, BCAR3,
CALML3, CASD1, CASP2, CAST, CBX1, CCNL2, CD200, CD9, CDKN1B, CFAP298, CHD7, CHMP1B, CKB, CLK4, COG2, COL6A1, COL9A3, COLEC12, CPNE3, CRCT1, CRIP1, CS, CX3CR1, CYP4B1, DAPK1,
DDX17, DDX3X, DHRS2, DIP2C, DIPK1A, DIXDC1, DNAJA1, DNAJA3, DSP, DUSP2, DZANK1, EDEM3, EEF2, EML4, EMX2, EPN2, ERBB2, EREG, FBXL12, FEZ1, FLRT3, FMO2, FOXC1, FRY, GAS1,
GNE, GOLGA8A, GPX4, GRAMD1C, GSTP1, HES1, HLA-C, HMG20B, HMGN1, HNRNPH1, HOXB2, HPGD, HSPA8, IGSF3, IMPA2, JADE2, KANK1, KAT2B, KDM6A, KMT5B, KRT5, LPL, LRIG1, LTBP1, LYST,
LYZ, MAMLD1, MAP4K4, MATR3, ME3, MEIS1, MEIS2, MEX3D, MFAP2, MLPH, MSANTD2, MTCL1, MTMR11, MYBL1, MYO5C, MYO6, NANOG, NBEA, NBPF10, NCOA1, NFATC3, NINL, NLRP2, NNAT, NOTCH2NLA,
NPEPPS, NREP, NVL, NXN, OGT, PAN2, PAPSS2, PAXBP1, PBX3, PCNA, PDE4B, PDP1, PERP, PHACTR2, PILRB, PKM, PLAAT3, PLCB1, PLEKHB1, PLPP2, PLXNB1, PMEL, POGZ, POLR2E, POSTN,
PPP2R5E, PPP4R3A, PRKCZ, PTPRE, PTPRM, RAP2C, RASGRP1, RBM39, REEP1, RELB, REV1, RIN2, RIPOR2, RPL10, RPS16, RPS25, RPS5, RTN2, S100A10, S100A2, S100A7, S100A9, SALL2, SCGB1D2, SCGB2A1,
SCGB2A2, SCUBE2, SEMA3C, SETBP1, SF3B1, SFTPA2, SFTPB, SIK1, SLC16A4, SLC38A2, SLC4A4, SLC4A7, SLCO4A1, SMC3, SNRPB, SON, SORBS1, SOSTDC1, SPINK5, SPRED2, SPRR1A, SPRR1B, SPRR3, SRC, SRSF1,
SRSF10, SULF1, SYNE2, TAGLN2, TCF4, TCFL5, TDRD7, TGFBR3, TIA1, TLK2, TLR4, TMC5, TMPRSS3, TMSB15A, TNC, TNIK, TOB1, TOX3, TP63, TPSAB1, TPSB2, TRIP10, TUBB2A, TUBB4B, TYMS,
TYRP1, UBA1, UNC13B, UPK1B, VEZF1, VOPP1, VPS72, WEE1, WSB1, WWTR1, ZBTB20, ZBTB35, ZKSCAN7, ZNF239, ZNF280D, ZNF395, ZNF423, ZNF589, ZNF652, ZNF665

Down-regulated or lower (243):
RAPGEF5, MMP10, LPAR6, TRIM14, HK2, TFPI, POLG2, BEX1, EPB41L3, PFKFB3, ICAM2, KRT19, MGP, SERPING1, HBB, TRIB3, TRH, STAR, UPP1, ACTA2, DNAJC6, TM9SF3, STAB1, MAFB, PYCR1,
INHBE, PLA2G2A, GPX3, CCNB1, CYBRD1, DLK1, PHGDH, MT1G, LXN, SPARCL1, CYP1B1, CREB3L2, LHFPL6, CALCB, CORO1A, FABP1, STMN2, DHRS7, ADM, NTRK2, DYRK3, C1S, STOM, LGALS3BP, SNAI2,
SRD5A1, RPS4Y1, DERA, ENTPD1, TSPAN7, DHCR7, SUB1, PCSK2, P2RX5, MT1H, EVI2A, DDIT4, SAMSN1, PLEK2, TGFB1I1, MCOLN1, FXYD5, SLC2A1, THBD, S100P, C1R, SLC39A14, HPRT1, PALLD, SKP2,
GLRX2, PSAT1, SCG5, L1CAM, NID2, CHGB, MT1E, EIF1AY, RAP1GAP2, TSPAN8, GLUL, EPCAM, SCO2, CXCL14, PDIA3, VSIG4, FCGR2B, NEFM, ASS1, CDH1, MAP3K5, SEC62, ALDOB, CASP10, NPM3,
XK, BEX3, TMEM106B, RGS5, SERPINA5, QPRT, ARHGDIB, COL15A1, CIAPIN1, NUPR1, PTHLH, TMEM176B, CANT1, A2M, CLEC2B, TRIM36, LGALS4, PLVAP, ALCAM, TMEM176A, ARG2, CHPT1, GPX1, MMP9, HSD11B1,
IFI44, HHEX, SERPINA3, ZFAND1, MMP7, ELOVL6, MMP1, CHI3L2, FGL2, HLA-DQA1, CSRP1, GMFG, INPP1, KDM5D, CDIPT, FCGR2A, MT1X, PTDSS1, LY96, SLC7A11, ELMO1, IGFBP5, PHLDA1, IFITM1, C1QB,
FBLN5, SLCO3A1, GPRC5A, CNIH4, C3, PCSK1, LMO3, PHLDA2, LGMN, GLIPR1, ALG5, FBXO11, SUSD4, ARMCX6, FRZB, PID1, CFH, GALNT3, CRISPLD2, CYP17A1, SCG2, SLC2A5, MXRA5, NUP85, IL13RA2,
VEGFA, NLGN4X, CFHR2, APLP1, NINJ2, ERP44, TDO2, CPM, NRCAM, PLA1A, CHGA, YIPF3, SULT1C2, SDC2, MMP12, ITGAE, IFI16, PRPH, PDE2A, GIMAP6, TMEM204, NRN1, RGS10, OLFM4, ACP5,
LCP1, TSPAN13, ASNS, RTN1, MSX1, CLU, SERPINE2, OGFRL1, ADGRF5, SLC25A32, DCTD, AIF1, ALDOA, MT1HL1, SORD, CD48, ITM2A, ADGRG2, FPR1, IGFBP2, LY86, CEBPB, RNF167, PTX3, CD163,
HMGCS1, TGFBI, PRKACB, G0S2, FCN1, NMU, LIPG, NPY1R, SST, IGFBP6, NID1, PTGER2, GSTO1, TAX1BP3, CHAC1, TIMM9, HSPA6, RBM34

Gene list: W-13
